Screen: Cell-essential genes in KYSE-410
Species: Homo sapiens
Database: BioGRID ORCS
Description: To identify gene hits at an FDR < 0.05, ORCS estimated FDRs for the CERES Avana dataset using customized gold-standard positive and negative sets of genes. The custom positive set included genes essential in at least 90% of cell lines in both the CERES Avana dataset (PMID:29083409) and the 10 lines included in Bertomeu et al. (PMID:29038160). The custom negative set included genes essential in zero cell lines from one of the two datasets and in <=10% of the other dataset.
Cells: KYSE-410 (Esophageal Squamous Cell Carcinoma Cell Line)
Setup: Timecourse, 21 Days
Phenotype: cell proliferation
Library: Avana (CRISPRn, knockout, Cas9)
Format: Pool, negative selection
Genes scored: 17670
Analysis: CERES
Hit criterion: Score.2 (FDR) < 0.05
Study: Meyers RM (2017), PMID 29083409

Hits (2027):
RAN, SNRPD1, PSMD7, CHAF1B, CDC123, PSMB6, VPS25, BUB3, UTP4, ANKLE2, PSMD14, GINS2, POLR2L, YRDC, PSMA6, TUBB, RPS11, RRM2, SMU1, PSMA3, KPNB1, POLR2I, SNRPB, SF3A1, RPL23,
PSMB3, AIRIM, LUC7L3, RRM1, CCT3, EEF2, WEE1, PRPF19, WDR43, YARS1, MASTL, LSM2, POLR3H, RPL37, SARS1, EIF2S1, POLR2E, ESPL1, POLR3A, DYNLRB1, WDR82, CDC16, EIF4A1, SNRNP200, DDB1,
ATP6V1F, PSMA2, PAFAH1B1, CDC45, RACK1, PSMA5, FAU, PPWD1, PLK1, PRPF8, POLR1C, VCP, RPL18, RCC1, PCNA, TXNL4A, ATP6V0C, PSMA1, DHX37, CIAO3, TRMT112, CDK1, TIMM10, CDCA8, MYC,
WDR18, NEDD1, RNGTT, LYRM4, FARSB, UTP15, DDX49, RPS9, KARS1, RPLP0, SEC13, WDR75, POP5, DNAJC9, TBC1D3C, RPS20, MAK16, DBR1, DTYMK, CLTC, SPC24, RUVBL1, SNRPD2, ANAPC11, RFC2,
POLE2, DPAGT1, RRP12, TOP2A, DTL, NEDD8, SF3A2, AURKB, THAP1, PDRG1, CDK7, RSL24D1, PSMB5, EIF1AD, SNRPA1, WDR5, EIF3A, RPP40, EIF3I, LRR1, NCAPG, U2AF1, KIF11, ATP1A1, SS18L2,
SCAP, POLR3K, SPOUT1, NELFB, RPL12, NUDT21, SF1, MIS18A, NARS1, CDC23, WDR1, DONSON, RPL11, ATP6V1B2, HNRNPH1, RPL7, SF3B5, WDR55, NOP58, CCT4, GUK1, ERH, POLD3, SMC2, RPP21,
HEATR1, SOD1, MTOR, PSMB4, NOL10, RPL27, XPO1, POLR2J, EIF4A3, FBL, RUVBL2, PMPCA, YARS2, LETM1, ETF1, PELP1, TCP1, TRNT1, TTC27, TRAPPC3, XAB2, TARS1, ANAPC2, INTS9, INTS11,
BIRC5, EIF3G, POLR2D, SYS1, DNM2, NUP43, SRP54, RPL27A, CHEK1, DDX47, PSMD4, PHF5A, SRSF2, SMC3, PWP2, RPS14, DYNC1I2, RPS15A, RIOK1, TRRAP, RABGGTB, CHMP6, PCBP2, IMP3, CWC22,
ATP2A2, SNRPF, RPS13, ELP5, RPS17, RFC3, ARMC7, SBDS, FEN1, GGPS1, HSPA9, ALG11, PSMD6, SUPV3L1, RBM8A, SNRNP35, TRIAP1, SSU72, EIF3B, DDX55, SRSF3, GINS1, COPA, RPS16, GPN1,
SF3B4, IMP4, HNRNPK, UBE2N, PRPF38A, NOP56, RABGGTA, ARL2, BUD31, MED8, SNAPC5, TSR1, PDCD11, TBC1D3H, MED11, CIAO1, VMA22, UBL5, RPL4, ORC6, POLE, PPA1, LSM7, POLR2A, OSGEP,
NOL9, POLR2C, DDX54, WDR74, SEC61A1, RPS6, ELOB, PAK1IP1, PUF60, RPL8, SF3B3, HAUS1, UBR4, COPB1, PABPN1, WDR12, RPLP2, EFTUD2, MCM5, MRPL33, PFDN2, DHX15, LONP1, RPL9, U2AF2,
ACTB, TAMM41, AARS1, CKAP5, RNPC3, GEMIN5, EIF3CL, PRMT5, PSMC3, NOC3L, RPS29, PSMA4, CENPW, CLNS1A, TUBG1, COPS5, NOC4L, URB1, ATP6V1G1, DUT, SNU13, PRMT1, CDC27, SRSF7, YJU2,
RPL19, WDR77, BRIX1, DDX56, DHPS, COPS3, INTS3, USP36, HDAC3, ELP3, CHORDC1, NCBP2, SAE1, DNAJC17, HAUS5, POLR2B, SNRPC, MTREX, RPA1, MNAT1, PPP2R1A, VARS1, PSMD1, SNRPE, RPS28,
RPL18A, PRC1, SRBD1, TXN, ALDOA, PRELID1, RBM22, ROMO1, EIF5, POLR1A, XRN2, CDC5L, COPB2, RPL5, SF3B2, RPL3, PRPF31, UTP3, ELP6, RPL17, UBTF, RPL14, ZMAT2, RPL32, NIP7,
SMARCB1, ALG2, NACA, RPL13, SLU7, IARS2, NOP16, TBCB, RPL10A, DCTN5, RPS25, MCM7, RPA2, SNAPC1, TIMELESS, POLR3B, HYOU1, EIF2B3, CCND1, SAP18, CRNKL1, SNAPC2, RIC1, PPP4C, CRKL,
PSMD13, PSMC5, PSMB2, PFDN6, TINF2, MRPL21, RPS18, MMS22L, SAP30BP, RBM25, TRAPPC1, EXOSC4, MMS19, CLP1, GPN3, TBL3, RMP64, OIP5, CDIPT, KIF23, NUP133, ARCN1, MED4, EXOSC8, RSL1D1,
RPL37A, NFS1, CCT2, SFPQ, FOXD4, PSMD11, CNOT3, SBNO1, IARS1, ILF3, BUB1B, BRF2, RTCB, NUP98, CAPZB, ACTL6A, ZNHIT2, INCENP, NAA50, GPN2, SNRNP25, TOP3A, POLR1B, EXOSC2, CDC37,
SDE2, RAD51D, PSMG4, TFRC, MED30, NUP85, GSPT1, CTCF, THOC7, WDR3, SENP6, DHX33, HNRNPM, WBP11, DDX10, DHDDS, SNUPN, CHAF1A, CDK9, RPL24, CPSF3, CENPK, ZBTB35, SASS6, HSPE1,
TBCD, RPS15, DDX41, CDC20, PSMD12, SLC39A7, NOL6, METTL16, DAD1, RPS19, NOP2, TUBGCP2, NUP93, POLR2G, TUT1, CDC7, WARS1, XRCC6, RAD51, RAD9A, TIMM13, MARS1, RPP30, MCM2, GRB2,
ISCU, TNPO3, CCNA2, IPO11, ILF2, PSMA7, CARS1, POLR3F, CPSF4, CRCP, GNL2, ECT2, RPS3, PHB2, CSNK2B, ATP6V1A, BRD4, RPP14, FDPS, PPP6C, AFG2B, BUD23, RRS1, CHD4, SF3B1,
UBE2M, SACM1L, CFAP298, CENPN, GGTLC2, NAT10, PRIM1, DDX42, HINFP, UPF1, RBBP5, CPSF1, PRPF6, ZNF207, SUPT5H, COPS6, NIFK, ZPR1, RACGAP1, SSRP1, MED1, SF3A3, ALG1, NOP14, NCBP1,
SRP68, ELL, BANF1, IPO13, AHCTF1, RPAIN, WDR7, UBA52, HARS1, NRBP1, EXOSC6, GTPBP4, MAD2L2, NVL, NUBP2, CFL1, TAF6, ALG14, MARS2, MTBP, NUF2, TAF1C, HJURP, DDX51, RANGAP1,
GTF2B, VMA12, VHL, HSPA5, DARS1, PHB1, CENATAC, NOP10, USP5, PDCD2, AK6, CTDP1, MRPL43, CEP43, RBM14, BYSL, QARS1, YKT6, PSMG3, TONSL, TIMM44, TIMM23, MAU2, CDAN1, PCBP1,
ENO1, PRPF38B, FARSA, CNIH4, COPE, SRP14, PSMD3, PPP1R8, MRPL57, DHX8, PGS1, UTP20, MCM4, ELP1, RFT1, DNM1L, ISY1, DYNC1H1, ATP5ME, SMG6, ZBTB11, METTL14, PPP1R12A, EXOSC5, DNAJC11,
TOMM22, RPS8, HMGCS1, ATP6V0B, RAB6A, POLD1, XRCC2, BMS1, FARS2, EIF5A, CHCHD4, TBC1D3B, SCD, ARIH1, RBBP4, GRPEL1, RPN1, RPS12, GINS4, RFC5, PLK4, TICRR, CHERP, IPO7, RPS24,
KTI12, COPZ1, CTU2, MVD, RPL31, EIF3M, PCID2, SNRPB2, ANAPC4, SNRNP70, SNRPD3, PAM16, SEH1L, XRCC3, POLRMT, CPSF2, NUP205, PAXBP1, EIF3D, NOP9, RRN3, UBE2L3, NDOR1, MRPS21, PMPCB,
PPAN, MRPL10, MPHOSPH10, MDN1, SRSF1, EIF2B1, LSM8, NUP160, MRPL4, STRAP, COPS8, NLE1, TACC3, KRR1, EMC3, ERCC2, EIF2B4, NAA15, RBM19, SOD2, SON, FNTB, RPL36, SPC25, KIF18A,
VPS33A, PES1, GNB1L, LTO1, COG3, TANGO6, WNK1, PNPT1, FBXO5, IK, COPS4, TARDBP, SNRPG, ATP6V1E1, NUTF2, EFL1, NUS1, MRPS6, CSE1L, ZNF830, URI1, EIF2B2, POLR1E, ABCE1, RRP1,
MTPAP, PSMC6, SNAPC3, PAICS, DDX18, LARS2, PTPN23, HSD17B12, CUL2, RAD21, GAPDH, TOMM40, SYMPK, HARS2, PKM, DPH3, RAD17, DMAP1, SMC4, AURKA, TLN1, RPL35, SEC23B, CHMP2A, H3C15,
TERF2, COPS2, TSG101, PSMB1, NXF1, EXOSC10, UTP18, EIF3E, PRELID3B, NSMCE1, MBTPS1, GMPPB, LSM6, MRPL38, RIOK2, TRAPPC8, PDAP1, ZMAT5, PPP1R15B, MRPL41, PMF1, ECD, MED22, GEMIN6, CHMP4B,
TARS2, ACTR2, NHLRC2, EMC7, RPS27A, CCT5, ESF1, POLR2H, CDC6, NAE1, VIRMA, ATIC, SART1, USPL1, MVK, EP400, RPTOR, ATL2, RNH1, CIAPIN1, SNW1, NRDE2, RNPS1, CRLS1, GINS3,
ADSL, DR1, PCF11, SNRNP27, MRPS23, GFM1, NOL8, URB2, TTK, TRAPPC4, GTF2H4, JAZF1, SMG1, SYF2, GET3, SUPT6H, CIAO2B, EIF4E, GRWD1, AQP7, NPLOC4, PPP1R10, TFAM, TMA16, EARS2,
NOB1, PI4KA, BIRC6, GTF2A2, UBE2I, HNRNPC, PABPC1, BORA, UFD1, CCAR1, RPAP1, NMD3, NDC80, MCM6, KANSL3, TRPM7, TAF5, CSTF1, MRPL15, RAE1, RPL38, EPRS1, SSBP1, KCMF1, NHP2,
UPF2, RNMT, NDUFS5, GPS1, PGD, MCMBP, ACTR8, PRPF40A, SUPT16H, EEF1A1, CACTIN, INTS1, NMT1, KRAS, TRAPPC5, PREB, GTF3C6, ATP5F1D, DDX20, LSM4, INTS5, EIF3F, SKIC8, PSMD2, TSPYL5,
SRFBP1, FDXR, CDT1, DDX6, CHMP5, PELO, TAF7, EIF6, RPE, MRPL16, NAPA, ZNHIT3, MYBL2, MFN2, CINP, RPS23, TFAP4, RBBP6, TP63, NOL7, AP2M1, H2BC13, MAD2L1, POLR1H, SNF8,
SRP72, INTS7, LSM3, PPIL1, MED17, POLA2, FBXW11, ANKRD49, CDK2, MIS12, PIK3C3, RAD51C, HIRA, STX5, TBCC, XPO5, AARS2, PLA2G10, TGS1, URM1, NOL11, LARS1, HAUS4, H2BC11, GET1,
EIF4G1, CMPK1, EXOSC3, RCL1, RPL7A, MRTO4, MRPL18, CCT8, ST20-MTHFS, FCF1, TTI1, SMNDC1, RPLP1, UBA3, SRRM1, GARS1, KDM8, THOC5, SIN3A, VARS2, KAT5, DDOST, PYROXD1, CCNH, RPF2,
THOC3, PSMG1, NSA2, MRPL17, PSMB7, INTS4, PKMYT1, NRF1, KDM2A, DDX59, PMVK, MRPL39, UBE2T, XRN1, VMP1, ACO2, ARFRP1, VPS35, WDR24, ELAC2, PRPF3, PRPF4, CYCS, TMED7, PSMC1,
HSCB, POP1, PPARGC1B, SARS2, LSG1, HAUS6, TUBGCP5, PTPMT1, AQR, UBA2, UAP1, CMTR1, TRAPPC11, MIS18BP1, CCT6A, BCLAF1, FIP1L1, MRPL55, TSEN54, WDHD1, QRSL1, KAT8, POP7, GBF1, SRSF11,
ZNF574, RBM39, MRE11, MCM3AP, SHQ1, BANP, MRPL20, MRPL23, VPS18, MED6, TOMM20, MRPL34, NGDN, MED26, DDX24, TTF2, H2BC14, RICTOR, NDUFAB1, PPP2CA, TWNK, RPS2, CUL1, PSMC4, PPP1R2,
TOP1, MED9, RPL15, TMEM258, KRABD5, ETFB, HMGN2, KIN, AHCY, MCM3, RPA3, SMG5, KRI1, AP2S1, MAT2A, TUBGCP3, MRPL49, VPS13D, DHFR, VPS28, SLC7A6OS, NUCLEOLIN, DCTN3, LTV1, PDCD6,
ZNF284, GAK, SPATA31A6, EEF1G, HMGCR, SMARCA4, MRPL12, TPI1, MRPS11, WDR46, STX4, PSMC2, NSF, ELP2, MRPS16, TPX2, FMC1-LUC7L2, TOE1, CSNK1A1, ADAT3, ZNG1B, TTI2, DOLK, FXN, RBM48,
PLRG1, THG1L, SRPRA, EMC1, POP4, SNAPC4, TELO2, CDC73, PIK3CA, RPS27, AFG3L2, TGFBR1, GMPS, ABCF1, SKP2, SLC35B1, BRF1, LRPPRC, RAC1, SNRNP48, MOCS3, PTPA, PHF12, UBAP1, COASY,
DBF4, RPL26, NELFA, ATP5F1C, PSMG2, SNRNP40, PPP1R7, RRP7A, YEATS4, ZNF254, MFAP1, ING3, MYH9, HSPE1-MOB4, TRAIP, ATP5F1B, DCTN6, TFB2M, GSDMA, HSPD1, VPS51, ERBB2, EXOSC7, GTF2E1, ARHGEF7,
DNAAF10, IPO9, YJU2B, DDX21, POLR2F, NAA35, RARS2, INTS6, CEBPZ, RTRAF, CYC1, AFG2A, MRPS12, MLST8, IFITM2, BCAS2, POLR1F, RAB10, GTF3A, GJA3, INTS14, PPAT, CCDC86, LCE1C, TBCA,
RPS3A, PPA2, SEC61G, HNRNPL, FAM25G, STX18, CNOT9, RARS1, SMN2, ARGLU1, CHTF8, TPR, RPL23A, HECTD1, CXXC1, NAA20, TIPIN, KRTAP5-7, DENR, MED24, FLII, POLR3D, RPSA, TKT, ATP6V1D,
SURF6, RCC1L, TXNL4B, POLR2K, RBBP8, MTG2, TP53RK, MRPS14, DICER1, FAM86B1, PPIL4, MRPS22, ATP5MF, RBM28, SKP1, ERBB3, VPS41, RPAP2, UQCRC2, COX17, UQCRB, PGAM1, RXRA, NSUN4, MED18,
CTPS1, RPS21, MRPS27, RNF8, ACTR10, DHX29, PPIE, RPIA, EEF2KMT, ADAT2, DHX9, PPP1CB, KRTAP4-2, TAF10, GNL3, PRORP, RTTN, TCOF1, CFLAR, DOHH, NOTCH2NLA, SMARCA5, TMED8, EXOSC1, RRP15,
RPP25L, PFN1, ACTR6, MRPS24, PPP1R11, PYM1, BCAR1, ACIN1, GTF3C4, POLR3C, ACLY, POTEG, OTOP1, NCKAP1, INTS2, RPL17-C18orf32, UFM1, ZNF559, BUD13, EIF2B5, ATP6V0E1, NPEPPS, RGP1, TPRKB, SDHA,
ALG1L1P, PAF1, UQCRH, RBM17, SART3, PPP2R3C, C1QBP, SLC25A26, RBMXL1, NUP214, PTCD3, NUP88, RPL6, ZNF492, TPT1, GRHL2, COX7C, NOLC1, ATP5F1A, RPS7, NFYB, CHCHD1, BOP1, GTF2H2C, MSTO1,
ZNF763, MYO18A, EPN3, YPEL5, MED7, RMI1, CDK11A, NR2C2AP, CTU1, RGPD6, GTF2E2, GOLGA6A, METAP1, SUGP1, H2BC4, TUBGCP4, PTDSS1, PDE4DIP, NUP153, KLF5, OR1D2, POLD2, EWSR1, MRPS9, DIMT1,
E4F1, GTF2H3, MRPL36, EXOSC9, NUDC, SCFD1, UTP25, ATP5F1E, ANAPC1, TFDP1, BAP1, ZNF236, METAP2, NIPBL, NSMCE3, MED28, CNOT1, NUBP1, SNIP1, TICAM2, CENPT, TAF1B, NELFCD, GALP, PARS2,
C1D, ZCRB1, SEPHS2, TUBA1C, UBA5, WDR70, PTPN11, DNAJA3, SPRTN, OGDH, C9orf78, NUP62, HGS, PFDN1, SPDL1, NDE1, SREBF1, DDA1, MAGOH, ZC3H8, STIL, STRIP1, HYPK, MRPL27, E2F6,
NUCB1, RNF168, RTF2, RPP38, HNRNPU, DNLZ, OR8A1, DAP3, ARRB1, HSPA13, SRCAP, SLC25A3, PC, IMPDH2, AGAP5, DIS3, FASTKD5, RPUSD4, CHMP7, PNN, GADD45GIP1, TMED2, CYB5R4, COQ4, MRPS2,
REXO2, TAF8, DCPS, CENPA, RPL34, SMC5, THOC1, DDX23, MRPL14, IFITM3, USP8, SKA3, PRDM10, GTF2F2, SERBP1, AGAP6, MIB1, TRIT1, NSMCE4A, COA7, SFSWAP, EIF4B, MRPL28, TIMM29, MRPL53,
CAP1, ALYREF, SMARCE1, YBX1, SGF29, DRAP1, EXOC4, NPIPA1, STXBP3, LINC03124, MRPL2, NUP155, ATR, FOXL2, ICE2, CDC42, CEP131, WTAP, BCS1L, CSDE1, NCAPD3, MRPL54, H2BC6, BRCA2, GFER,
RPS5, NOP53, SMC6, PPIL2, EBNA1BP2, ZWINT, CARS2, SRSF10, MRPL40, RPN2, NOL12, CBX1, UTP6, SF3B6, ERCC4, PDPK1, PET117, TTC4, CTR9, FOXK1, TSEN2, DGCR6L, PFAS, ZBTB17, INTS8,
METTL3, COX15, PCYT1A, MED19, SPCS2, GPR179, INTS13, EEF1B2, MRPS26, DDX11, ARPC4, UQCRFS1, LRRC3C, TRUB2, SDAD1, NCAPH, ORC5, TUBB8, EIF4G2, PAXIP1, ZC3H18, TIMM17A, ZBTB7A, EIF5AL1, KCTD10,
ZNF217, LSM10, ATF4, INS, LAMTOR2, ZNG1C, PPY, FANCI, PPIH, ATP6V1C1, TBCE, MGAT1, COPG1, TSLIG3B, C19orf53, MIOS, MRPL22, SLC7A5, NBAS, OR7A17, DDX39B, SDHB, MYO1H, POLG, ERCC3,
GTF3C2, SEPSECS, GEMIN4, TOPBP1, CDK4, USP37, ESS2, FAM32A, LSM5, MTG1, OPA1, RBAK-RBAKDN, ANKRD20A2P, ZPBP2, ZSCAN20, DDX19B, COG2, VPS29, PLEKHG3, LSM12, H3-3A, H2AC20, RPS19BP1, NUP35, MED21,
SLC2A1, ERCC1, SEC63, COX5B, DSN1, RPL30, NUDT4, CDK6, UBE2D3, NDUFB10, SMG7, OR4F4, WDR83, DHX16, TEX10, MRPL37, RUMY2, UROD, CCT7, UTP11, RTF1, CCDC174, NDUFA11, BARD1, PWP1,
BUB1, RNASEH2A, GRSF1, RNASEH2C, DSCR4, HSPA14, POT1, NFYC, THOC6, SDHD, OR1J1, CDC40, EIF3H, TAF2, IGSF3, MRM2, LAMTOR3, WDR25, INTS15, UBC, CSTF3, THAP11, TIMM9, PTBP1, ATP5PB,
TRMT5, WSCD2, AAMP, MRPS18B, MRGBP, NFRKB, GTF2H1, CCNK, RANBP2, GTF3C5, CTNNBL1, PAGR1, CENPH, NDUFB3, SHLD1, TEN1, MEPCE, DLG1, COG4, TFIP11, NCAPD2, PTCD1, CPSF6, MKNK1, POLR3E,
ITGB7, NUP107, EXOC3, ZFP90, ZNHIT6, PSMD8, FTSJ3, SEM1, PRAMEF17, LSM11, MRPS5, DCAF15, ZNF676, PSD4, INTS10, MRPS25, OSTC, HAUS3, WDR33, GCN1, GABPA, SPCS3, ANAPC5, UNC50, LSP1,
HLA-C, SPDYE1, MED16, RSRC2, LCMT1, RPL36AL, H2AC18, YY1, CYP2A13, UBA6, CFAP20, DNTTIP2, KLC2, NAA25, MYADM, SGO1, GPHRA, NDUFA6, RFC4, LIMS1, MAP2K7, BTF3, MRPS7, MIEN1, TMEM184A,
MRPS34, ERAL1, RHEB, SRP9, METTL17, METTL1, MRPL3, TNS3, ISCA2, FGFR1OP2, TAF1A, GOSR2, ATP6V1H, MED10, GOLGA6L6, TMX2, NDUFAF7, SUGT1, OR2T5, ADAR, NPM1, WARS2, FAF2, CWC27, LRRC37A3,
VEZT, SEC61B, GTSE1, NARS2, STAMBP, PHAX, NOS2, CHGA, PGAP3, PTK2, COX5A, MRPL24, SETDB1, U2SURP, PPP1R1B, TIMCC, BRD2, NDUFB4, H2BC3, PARN, NCAPG2, DDTL, NAF1, TSC22D2, DCLRE1B,
NOM1, SAMM50, NDUFB8, MAPKAP1, DNAJC8, DCTN4, GTF3C3, DCTN2, SMG8, RPAP3, TSFM, MRPL46, NOC2L, FNBP4, MRPL32, YEATS2, CNN2, HAUS8, GOLGA8K, NBPF11, TPP2, TOR2A, OR2T3, CPOX, TMEM97,
SDC1, TGFB1I1, OR8D1, POLG2, H3-3B, LAMTOR4, MTERF4, XRCC5, CYFIP1, NSL1, LIN54, FNTA, CDCA5, PIK3R4, NDUFS1, H2AC13, MRPS18A, RNF5, MYBBP1A, RRP9, WWTR1, UNC119, NDUFB7, ACTR3, GYS1,
PARL, TNFAIP2, TRMT61A, OR10Z1, TCAP, GRAMD1A, ZNF468, GART, DYNLL1, CLSPN, MRPL48, MRM3, RAB7A, ANLN, EPC2, NDUFB6, CCNC, ZNF442, DDX28, STRN, FGF10, LRRC37B, CFD, SNAP23, EIF5B,
TXNRD1, SSR2, SLC7A8, COG8, OR7D4, DDX27, CWF19L2, SYNCRIP, OR1J4, IYD, GLE1, ABT1, ZMYND8, PPAN-P2RY11, ZNF317, GOLGA6L1, GLRX5, SRP19, RPS10, ZNF253, OR5K2, RPL28, SPDYE2, EIF1, KLF7,
NKAPD1, ATP6V0D1, BRAP, TSEN34, 729574, DGCR8, SETD1A, IGSF5, OST4, TADA1, ZFC3H1, IDH3A, RPL29, TAF6L, EMC4, TMSB10, COX19, PRODH2, SEMA5B, OR1E2, AASDHPPT, MED29, TFB1M, ITGAV, ZNF512B,
VPS16, CRIPTO, ZNF816-ZNF321P, TEDC1, PPRC1, PSG8, HEMK2, GTF3C1, CCNB1, ZNG1E, ZNF407, CCDC144NL, ALDOC, LIG3, TLCD1, BCL2L1, FBLIM1, GPR17, TUBGCP6, NPB, E2F3, FRG2, AATF, TUBA1A, H3C13,
RPL7L1, NUP54, SLC25A10, YME1L1, GLMN, NBEAL1, TTC1, ISG20L2, OR4C6, KRTAP5-9, KRT10, FOXN1, ZCCHC9, SARNP, GTF2A1, RFWD3, STAT5A, FAAP100, ILK, RCOR1, PDE12, NDUFS2, MED23, POGZ, NFKBIE,
FERMT2, UQCC1, MTHFD1, MSL1, VPS72, UNC45A, NUMA1, ZNF629, USP39, OR2M3, PXN, RMND5A, H2AZ1, NCAPH2, LGALS9B, SDHAF2, MIPEP, ECT2L, PRPF39, EXOC5, HAMP, KANSL1, PNKP, CCDC9, CCNL1,
PROCA1, ZFP69B, TNPO1, MINDY2, COA6, TBP, MCM9, H2AC6, EGLN2, EDAR, ANKRD11, SLC25A48, ATP5PF, CWC25, NDUFA8, PI4KB, CNEP1R1, PPARG, UTP23, CFDP1, GSC2, RAB34, BAZ1B, UQCRC1, BRD1,
SLC7A1, RBM33, SYT1, ARF4, EXOC2, SUPT4H1, CTC1, SLC4A5, CAPRIN1, DLST, UCHL5, EIF2S2, DPH5, GEMIN7, PALM2AKAP2, TEDC2, MAFK, AKIRIN2, TENT4B, TRMT6, POU5F1B, NSD1, CEACAM6, WBP1L, SOX9,
YTHDC1, AAAS, COX4I1, NDUFS8, MRPL50, MRPL58, PCNX3, SLC33A1, COQ2, ASB4, DPH1, LIN37, NDUFAF3, ORC1, ISYNA1, CCDC78, MRPL19, RAC3, ARID3A, MRPS10, GLTPD2, PRP4K, H2BC15, UBR5, PPIA,
ATRIP, MRPL13, THAP12, COX6C, FIS1, FKBP3, MRPL11, UBE2H, TAF1D, MRPL45, CCDC59, GTPBP10, NOS1AP, RTEL1, NUP50, HEATR3, FAM120A2P, SINHCAF, PPP1CA, WDR4, KRTAP4-3, TIPRL, DDX1, DDX5, RANBP3,
TRIR, CTDNEP1, ZDHHC8, JUNB, SET, TRMT10C, DGCR6, KIF15, CYP27B1, NDUFAF8, CUL7, MED20, C19orf38, USP17L12, COG7, NUP37, DARS2, TADA3, RABIF, CENPC, TUBE1, DPH6, SMR3B, COQ7, REV3L,
TNNT1, SOX10, TMEM240, TUFM, SUCO, ORC3, KRT17, RFC1, H2BC18, MRPS35, RARG, DDX19A, YAE1, TRIM49C, EXOC7, USF2, TEAD1, TSLIG1, ZFTRAF1, TREML2, KANSL2, NUMBL, RBX1, RPL41, H2BC10,
WDR36, SDHC
